Gene list: BRD-K52911425_GDC-0941_MCF10A_24_h_1.11_um
Species: Homo sapiens
Database: Harmonizome dataset LINCS L1000 CMAP Signatures of Differentially Expressed Genes for Small Molecules
Set type: small molecule perturbation
Association: gene-small molecule associations by differential expression of gene following small molecule perturbation
Measurement: gene expression by L1000 assay

Increased expression (96):
1060P11.3, ABCC3, ADH1B, ADIRF, AHNAK2, AKR1C1, AKR1C2, ALDH2, ALDH3A2, APLP2, ASS1, AVPI1, BLVRB, BNIP3L, BTG1, C1QA, C1QB, C1R, C1RL, C5AR1, CAPN1, CBLB, CCL5, CCN5, CCNG2,
CD14, CD24, CD46, CD9, CFD, CHGB, CLU, COLEC12, CREBL2, CSTA, CTSD, CYP1B1, DCN, DEPP1, DSP, EGFR, EPHX1, ERBB2, FAXDC2, FBLN1, GAA, GATA3, GLUL, GM2A, GPX3,
GRN, GSE1, GSN, GUSBP3, HLA-E, IFI27, ITGB4, KRT19, LGALS3BP, LOXL1, LUM, MFAP5, MUC1, NOL3, NOP53, NUPR1, OPN3, ORAI3, P4HTM, PINK1, PPL, PSAP, RAB5B, RARRES1, RARRES2,
S100A14, SCGB1A1, SCNN1A, SELENOP, SLC38A10, SLC38A2, ST6GALNAC2, STEAP3, SULF1, SYNE2, TCEAL4, TFAP2A, TM7SF2, TP53I3, TPP1, TRIM22, TRIM8, TSC22D3, TXNIP, ZBTB16, ZFAND5

Decreased expression (53):
ARHGAP29 ATF5 ATP1B1 AURKA BLMH CCND2 CD200 CDC25A CENPN CKS2 CSE1L CXCL14 DDX10 ECI2 EGR3 FOSL1 GAL GLIPR1 H4C3 HAT1 HOMER1 ID4 IGF2BP3 ITGA6 ITM2A
KIF14 LEF1 MAP4K4 MEF2C MOCS2 MYBL2 NRGN PARP2 PLK1 SCGB1D2 SCGB2A1 SCGB2A2 SCML1 SERPINE2 SERPINI1 SHCBP1 SLIRP SORD SPATS2L SPC25 SRM STEAP1 SUB1 TCP1 TIPIN
TMEM47 TPRKB YES1
